Clofibrate-500 mg/kg in Corn Oil-Rat-Kidney-1d
Rattus norvegicus, Enrichr library DrugMatrix

Set type: genes differentially expressed in rat or human cells and tissues after a compound
Resource: https://ntp.niehs.nih.gov/drugmatrix/

Up-regulated or higher (270):
Cpt1b, Slc25a30, Ephx2, Atp6v1c1, Sc5d, Adh1c, Pecr, Rai14, RGD1565157, Numb, Vps51, Gclm, Ucp1, Mmp2, Gars1, Gpx2, Ephx1, Tepsin, Kmt2b, Gk, Tprg1l, Araf, Cox18, Oplah, Tst,
Alad, Cdv3l1, Rmnd5a, Dapk1, Rps15, Rpl12, Cryab, Palm2akap2, Ppp1r1b, Capn15, Decr1, Med1, Rps3a, Hddc3, Col4a1, Sparc, St3gal6, Nlgn2, Nr1h4, Acadvl, Rps19, C1qbp, Mllt6, Aldh3a2, Kctd6,
Acadl, Furin, Inhbe, Lage3, Osgin1, Acsl1, Src, Use1, Med25, Vnn1, Lypla2, Adora3, Uap1l1, Pcmtd2, Psmc2, Hadhb, Gal, Atp6ap2, Smad5, Ghdc, Hrg, Kti12, Mtarc1, Sar1b, Ptcd3,
Pabir1, Acox1, Dab2ip, Eps8, Dst, Pum2, Ndufb8, Plpp6, Grn, Klc4, Ftcd, Smagp, Dcn, Smc3, Ibsp, Glyatl2, Mtarc2, Tmem82, Rapgef5, Tns1, Septin4, G0s2, Eif4a1, Cog2, Ehhadh,
Sec31a, Slc25a45, Rhoc, Wdr36, Slc22a12, Kcnt1, Cmbl, Zfp36l1, Nus1, Nat8f3, Eln, Ndufs7, Ctdsp1, Pnpla2, Kmo, Cisd3, Atp5mc3, Dnajc9, Id3, Rap1gap, Fars2, Gstp1, Gss, Glmp, Txnip,
Sert1, Etnk1, Akr7a3, Dao, Mcrip2, Dnajc15, Coq7, Nprl2, Taf4, Ctsf, Pmvk, Slc17a5, Ndufb11, Rarres2, Ugdh, Pxmp4, Foxa3, Ankrd9, Sdhb, LOC100125365, Faap24, Prodh2, Cops4, Mrps5, Isyna1,
Usp21, Atp5mc2, Cx3cl1, Ap2m1, Cd74, Baat, Herpud1, Ciapin1, Pcca, Scn4a, Cib1, Nipsnap1, Ip6k1, Sptbn1, Pck1, RGD1561181, Ldha, Id1, Dhrs11, Cog4, Clcnka, Acaa2, Adprs, Txn1, Terf2ip,
Baz1b, Lrpap1, Nid2, Cp, Rab11fip5, Tmem205, Mrps30, Sap18, Plpbp, Papss1, Slc19a1, Smim8, Chst10, Timm8a1, Mrps24, Adtrp, Sars1, Mat2b, Ssna1, Rbp1, Lamtor1, Haao, Nedd4, Gnb1, Prps1,
Anxa5, Itpa, Calm3, Crat, Mavs, Banf1, Hmga2, Tmed7, Tmpo, Tpd52l2, Slc28a1, Slc6a18, Acaa1b, Tacr1, Tomm22, Zc3h15-ps3, Psmc1, Rps5, Rbm39, Phb2, Acsl3, Egln1, Cidea, Glod5, Atp1b1,
Fxyd2, Trir, Rps20, Rnf128, Slc31a2, Rraga, Psme1, Lzts2, Mrfap1, Popdc2, Tcp1, Eif5, Rbpms2, Cpt1a, Coa5, Fcgrt, Retsat, Rrp7a, Lsm5, Snw1, Tpt1, Rpl6, Plcg1, Dus1l, Sf3b2,
Cisd1, Adss2, Vps25, Urod, Ppfia4, Arid2, Hspa8, Gstt3, Slc27a2, Slc22a1, Rpl39, Ppp1r1a, LOC364802, Rnpep, Wbp2, Usp5, Fam107b, Mgat3, Casr, Cxxc5

Down-regulated or lower (330):
Slco1a1, Tomm20, Chchd3, Gatad1, Tmem183a, Tsc22d1, RGD1565889, Cth, Pacc1, Psmd3, Nrep, Tmed2, Psat1, Hsbp1, Crym, Ugp2, Kiaa1191, Canx, Selenoh, Fam120a, Slc3a1, Xylb, Pgap6, Bkgd, Sccpdh,
Ndufb7, Tceal8, Parp16, Tmem14c, Atp6v1h, Cela1, Acy1, Cdc50a, Rpl32, Tagln, Camk2n1, Ndufa10l1, Hspe1, Tfrc, Sec23b, Pah, Cryz, Slc6a8, Msrb1, Acss2, Pnp, Pfdn5, PTHR1, Guk1, Rpl29,
Eif3h, Atp5pb, Hbp1, Ybx3, Zfx, Kdelr1, Tmem50a, Slc4a4, Ciao2a, Pgk1, Gpm6a, Rpl23, Hmgb1, Cltrn, Slc25a10, Hnrnpk, Gsta2, Creg1, Mrpl28, Cops6, Rbis, Ppp2ca, Atp5po, Tdrd7, Tmbim6,
Fibp, Rps17, Sephs1, Puf60, Anpep, Ninj1, Plekhb2, Psmb4, Upb1, Hao2, Fkbp1a, Ivns1abp, Slc7a12, Lyz2, Amfr, Ran, Fbp1, Hsd11b2, Arf5, Selenop, Dnaja2, Pmp22, Akr1a1, Nop10, Stard10,
Acsl4, Pccb, Pcbp1, Gbe1, Psma4, Cpq, Spp2, Lamp2, Ca2, Prph, Hnrnpf, Zfp354a, Uqcrh, Lactb2, Pts, Gclc, Psph, Tmem150a, Gabarap, Park7, Ppargc1a, Mrps7, Krt7, G6pc1, Hadh,
Cox5a, Plac8, Npc2, Vkorc1, Spp1, Dusp11, Son, Ren, Tprkb, Slc2a5, Scoc, Atp5f1d, Enpep, RT1-Da, Tyrobp, Plaat3, Galnt11, Eef1b2, Cdc42, Nudt4, Cndp1, Uso1, Srsf5, Echs1, Septin2,
Bckdk, Gsr, Pgrmc1, Ndufs6, Sostdc1, Atp5mc1, Snapin, Rpsa, Anxa1, Mpc1, Cfl1, Wdr1, Lamtor2, Zfyve21, Usf2, Rbbp7, LOC690109, Slc38a2, Tfam, Tmed10, Hoga1, Clybl, Acta2, Sdcbp, Lrp2,
Sarnp, Cct2, Txndc12, Cstb, Dio1, Mdh2, Acat1, Zfp638, Mal2, Dstn, Tgoln2, Ces1c, Itm2c, Aif1, Fbxo22, Fmo3, Gatm, P4hb, Immt, Apoo, LOC103690178, Washc3, Bri3, Fahd2a, LOC685548,
LOC100910973, Arl2bp, Ndufs2, Prdx1, Wwc2, Stmp1, Slc38a3, Acsm2, Pld2, Pdk2, Id2, Spag9, Cpeb4, Abcb10, Mpst, Prxl2b, Tnfsf12, Rida, Abca2, Mrpl53, Pdcd6ip, Atp6v0e2, Tnc, Rps7-ps20, Ybx1,
Khk, Ldhd, Mgat4b, Aspa, Ncbp1, Slc30a9, Anapc2, Farsb, Slc29a3, Gpx3, Fbl, Ndfip1, Aldh6a1, Rps10, Ethe1, Mlycd, Defb1, Chpt1, Ankrd13c, Fth1, Rpl35a, Bckdhb, Selenof, Sesn1, Sdf2l1,
Ctsl, Ube2r2, Rtl8a, Esd, Odc1, Dnttip2, Mrps16, Rin2, Krcc1, Dpp7, C18h18orf32, Sdhd, Scnm1, Tent4b, Mtx2, Snx2, Cops9, Fbln5, Pdcd6, Cox7b, Cdo1, Lypla1, Rab29, Dpys, Hcfc1r1,
Egf, Nlrp6, Mrps35, Ndrg1, Churc1, Cycs, Slc37a4, Cyb5a, C5h1orf210, Tmem256, Tbca, Cltc, Hnmt, Akt2, Cxcl12, Rfk, Hspa5, Rab5if, Rps8, Atp5mf, Ldhb, C10h5orf15, Tff3, Umod, Ndufa5,
Ss18, Btf3, Pdia3, Dcxr, Pyroxd2, Aadat, Shmt2, Naxe, Pth2r, Bmal1, Nit1, Mtch2, Cdk20, Rpl21, Sult1c2a, Ccn2, C1h11orf58, Clta, Sod1, Hibadh, Atp5f1c, Rab11b, Gtf2h5, Espn, Snrpb,
Tarbp2, Atp5f1a, Sypl1, Ehd1, Igfbp5
